# AA-72-JP86_10uM

Organism: Homo sapiens
Source: Harmonizome dataset NIBR DRUG-seq U2OS MoA Box Gene Expression Profiles
Set type: drug perturbation
Association: gene-drug perturbation associations by differential expression of gene following drug perturbation
Measurement: gene expression by RNA-seq

Dose=10uM, Delamanid (Novartis, 6480466)

Increased expression (1):
LDHB

Link: https://pubchem.ncbi.nlm.nih.gov/compound/6480466
